# PD-123319

Organism: Homo sapiens
Source: Enrichr library LINCS L1000 Chem Pert Consensus Sigs
Set type: genes differentially expressed after treatment with a drug or compound
Resource: https://maayanlab.cloud/sigcom-lincs/#/Download

Up-regulated or higher (245):
DIAPH2, RPL36, SLC15A2, KDM3A, SLC35E3, G3BP2, SELL, CRYM, OLFM1, PRPF4, ID3, MRPS16, SNX7, MAP2K6, DAPK1, C2CD5, HIVEP2, ANK3, TIA1, ENC1, GNPTAB, SELENOW, COX6B1, CSGALNACT1, SPOCK1,
GALNT6, POLG2, BTG1, PIGP, TARBP1, STK10, TENM1, MSMB, SPINT2, MGST3, DOK5, BST2, IFITM1, DYNLT3, NME4, WFDC1, SPOCK2, FXYD3, HEY1, POPDC3, PBX1, FBN2, IPO7, TCIM, LDAH,
HPGD, PGK1, MT1F, B4GALT6, ISG15, KLF10, NFATC4, NREP, LSM5, AOC1, PEG3, RASL11B, MRPL15, RAG1, LYPLA1, WASHC4, SUV39H1, SLC2A3, AGGF1, SLC17A7, SHB, RGS10, AK4, AOPEP, DYRK4,
SULT1B1, TACSTD2, SFTPA2, SST, MAGEH1, SH3BGRL, ALDH3A1, TFF1, CHCHD7, MYO5C, PCP4, COL1A2, COG7, MT1H, SLC4A4, TARP, SRSF6, SLN, MMP1, AKAP12, GPM6A, ALDH3B2, NDRG1, CCNB2, GRIK2,
HOMER1, CLEC11A, SERHL2, TNNT1, NFATC3, ZNF432, CHEK1, LCP1, DMXL1, GOLGA8A, LAMP3, IL2RG, PVALB, BHLHE40, RASSF2, ANXA4, RAC2, MSN, DPY19L1, PFKP, CLDN10, ZMIZ1, SH3YL1, KRT19, ALCAM,
CDC42, ALAD, TYRP1, ACE2, LRP4, MRPL23, ADA, SRGN, STAR, GGH, EFNA1, PFKL, ATRAID, LGALS3, ANO10, TSPAN5, RAP2A, PTCH1, GSTM3, SNCA, CAPN3, BMP6, POLR2I, CYFIP1, FABP7,
AKR1B10, SLC16A5, IMPA2, NR3C1, CCK, MAL, NEFH, COL7A1, LGALS1, CDH3, ATP5MC2, HMG20B, SPATS2L, GOLM1, UCHL1, ACSF2, SLC2A5, APH1A, CLCA1, EIF5, GPM6B, CD52, TNNC1, DIPK1A, PADI2,
TIAM1, TOB1, DCUN1D1, ISOC1, BLNK, FLNA, FGR, OPN3, CRABP2, CPS1, ZC2HC1A, PRKCQ, PDIA3, ANXA6, NRCAM, CYCS, SOSTDC1, CIAO3, GSTP1, SPINK2, FAM162A, CDKN2A, SOX4, VIM, ZBTB10,
HLA-DQA1, LMO4, NPIPB3, KYNU, IFRD2, MYBPC1, HAMP, FAR2, CALB1, PKIA, CHEK2, RSRP1, HAL, PAN2, NTS, COL4A3, FZD10, KRT1, GALNT7, PRKCB, LY75, RAD54B, BCL11A, PTGER4, HNMT,
RNF167, LASP1, SLC5A6, DNTT, CYBA, PRPS2, PPFIBP2, ITGAE, FGFR3, GPX2, STMN2, CREB1, CDC42EP3, SLIT1, MMP7, SIRT3, GGCT, GRAMD1C, KRT8, ERAP2

Down-regulated or lower (248):
ACADVL ACSL1 ADCY1 ADCY9 ADH1B ADIPOQ ADIRF AEBP1 AGAP1 AGTR1 AIM2 ALDH1A3 ALOX5 AMIGO2 ANGPTL2 ANKS1A AOC3 APBB2 ASNS ASPN ASS1 BAG2 BHMT2 BICC1 C1R
C1S C2CD2 C3 C5AR1 CALD1 CAV1 CCDC69 CCDC86 CCR2 CD14 CD163 CD55 CDA CDC20 CEBPB CFB CHAC1 CHMP6 CHN1 CHRDL1 CIDEA CIDEC CILP CLEC3B CLGN
CNN3 CNPY3 COL10A1 COL14A1 COL15A1 COL6A2 COLEC12 CP CPB1 CPM CRCT1 CRISPLD2 CRK CSF2RB CST6 CTSK DAAM2 DBN1 DCLK1 DCN DDIT3 DDR2 DDX21 DEGS1 DLC1
DLD DNAJA3 DPT E2F2 ECHDC3 EEF1A2 ELN ELOVL5 ENAH EPHX1 EXOSC4 F13A1 FABP4 FAP FASN FBLN1 FCER1G FCGR2A FGL2 FKBP11 FPR1 G0S2 GADD45A GAPDH GAS6
GC GDF15 GEM GNAS GNG12 GPER1 GREM1 GRIA2 GYG2 GZMK HMGCS1 HOMER2 HPSE HSP90AA1 HSPA1A HSPA6 HSPB8 IDO1 IL10RA INHBA INPP5A ITGA7 ITIH5 ITM2A ITPR3
JCHAIN JMJD6 KANK1 KANK2 KCTD5 KLK10 KLK5 KLRK1 KRT14 LAPTM4B LCN2 LEPROT LEPROTL1 LPAR1 LPL LRRC15 LY6E MAD2L1BP MAFB MAGEA3 MAGEA6 MET MFAP5 MMP9 MOCOS
MS4A4A MXRA7 MYLK NAMPT NME7 NNMT NPY1R NSFL1C NUPR1 NVL NXN OLFML2A OSBPL10 PAEP PCOLCE PDGFRL PDLIM4 PDPK1 PER1 PLAAT3 PLAT PLIN1 PLTP PLXNB2 PNKP
PPARG PPIC PPL PPP1R1A PRDX2 PRKAR2B PUM3 PYGB RARRES2 RBPMS RELB RERE RGS2 RHOBTB3 RIT1 RNASE1 RPF1 RTN1 S100A12 S100A2 S100A8 S100A9 SCEL SCGB2A2 SDC3
SEC14L1 SERPINA5 SERPINF1 SERPING1 SFRP1 SFRP4 SLC20A1 SLC24A3 SLC26A2 SLC29A1 SLC31A2 SLC38A1 SLC39A6 SLCO4A1 SLIT2 SLPI SOD2 SPON2 SPP1 ST6GAL1 STC1 STIMATE SUPV3L1 TCN1 TES
TGFB1I1 TGFBI TGFBR3 TIMP3 TLR2 TLR4 TMBIM1 TNFAIP6 TPPP3 TRIB3 TRIT1 TSPAN13 UAP1 USP33 VEGFA VPREB3 VSIG4 WDR26 XBP1 ZBTB16 ZEB1 ZMPSTE24 ZNF211
